atovaquone-2480
Homo sapiens, Harmonizome dataset CMAP Signatures of Differentially Expressed Genes for Small Molecules

Set type: small molecule perturbation
Association: gene-small molecule associations by differential expression of gene following small molecule perturbation
Measurement: gene expression by microarray

Increased expression (100):
- AAGAB (alpha and gamma adaptin binding protein)
- ABCA1 (ATP binding cassette subfamily A member 1)
- ACTA1 (actin alpha 1, skeletal muscle)
- ADAM22 (ADAM metallopeptidase domain 22)
- AFDN (afadin, adherens junction formation factor)
- AGT (angiotensinogen)
- APOC4 (apolipoprotein C4)
- AQP9 (aquaporin 9)
- ARL4C (ARF like GTPase 4C)
- ATAT1 (alpha tubulin acetyltransferase 1)
- B9D1 (B9 domain containing 1)
- BTRC (beta-transducin repeat containing E3 ubiquitin protein ligase)
- CCDC57 (coiled-coil domain containing 57)
- CCN1 (cellular communication network factor 1)
- CCR9 (C-C motif chemokine receptor 9)
- CDH1 (cadherin 1)
- CFAP69 (cilia and flagella associated protein 69)
- CFAP70 (cilia and flagella associated protein 70)
- CGA (glycoprotein hormones, alpha polypeptide)
- CHN2 (chimerin 2)
- CNOT2 (CCR4-NOT transcription complex subunit 2)
- CNOT9 (CCR4-NOT transcription complex subunit 9)
- CRABP2 (cellular retinoic acid binding protein 2)
- CSF1 (colony stimulating factor 1)
- CXCL3 (C-X-C motif chemokine ligand 3)
- DCAF4 (DDB1 and CUL4 associated factor 4)
- DDR1 (discoidin domain receptor tyrosine kinase 1)
- DES (desmin)
- DHX34 (DExH-box helicase 34)
- ELAC2 (elaC ribonuclease Z 2)
- FAAH (fatty acid amide hydrolase)
- FBXW10B (F-box and WD repeat domain containing 10B)
- FRY (FRY microtubule binding protein)
- GFPT2 (glutamine--fructose-6-phosphate transaminase 2)
- GPR22 (G protein-coupled receptor 22)
- GRM6 (glutamate metabotropic receptor 6)
- HLCS (holocarboxylase synthetase)
- HNRNPA3P1 (heterogeneous nuclear ribonucleoprotein A3 pseudogene 1)
- IGKV3-20 (immunoglobulin kappa variable 3-20)
- IL1RAP (interleukin 1 receptor accessory protein)
- IL24 (interleukin 24)
- IRF2BP1 (interferon regulatory factor 2 binding protein 1)
- KHDRBS3 (KH RNA binding domain containing, signal transduction associated 3)
- KIAA1654
- KIF1A (kinesin family member 1A)
- KIR2DL5A (killer cell immunoglobulin like receptor, two Ig domains and long cytoplasmic tail 5A)
- KLF3 (KLF transcription factor 3)
- KRT15 (keratin 15)
- KRT6B (keratin 6B)
- LDB3 (LIM domain binding 3)
- LIG3 (DNA ligase 3)
- LY6D (lymphocyte antigen 6 family member D)
- MEF2C (myocyte enhancer factor 2C)
- MFAP3L (microfibril associated protein 3 like)
- MGC2889 (uncharacterized protein MGC2889)
- MISP (mitotic spindle positioning)
- MLF1 (myeloid leukemia factor 1)
- MPP3 (MAGUK p55 scaffold protein 3)
- MPPE1 (metallophosphoesterase 1)
- MTAP (methylthioadenosine phosphorylase)
- NDST1 (N-deacetylase and N-sulfotransferase 1)
- NEDD4L (NEDD4 like E3 ubiquitin protein ligase)
- NINJ2 (ninjurin 2)
- NR4A2 (nuclear receptor subfamily 4 group A member 2)
- NSD3 (nuclear receptor binding SET domain protein 3)
- OLFML2B (olfactomedin like 2B)
- OR10J1 (olfactory receptor family 10 subfamily J member 1)
- OSM (oncostatin M)
- PADI1 (peptidyl arginine deiminase 1)
- PAPPA (pappalysin 1)
- PCDHGA10 (protocadherin gamma subfamily A, 10)
- PCSK6 (proprotein convertase subtilisin/kexin type 6)
- PDE4B (phosphodiesterase 4B)
- PHF3 (PHD finger protein 3)
- PMCHL1 (pro-melanin concentrating hormone like 1 (pseudogene))
- POU2F2 (POU class 2 homeobox 2)
- PTCRA (pre T cell antigen receptor alpha)
- PYHIN1 (pyrin and HIN domain family member 1)
- RAB3D (RAB3D, member RAS oncogene family)
- RASGRP2 (RAS guanyl releasing protein 2)
- RGS10 (regulator of G protein signaling 10)
- RRBP1 (ribosome binding protein 1)
- RTCA (RNA 3'-terminal phosphate cyclase)
- S100A11 (S100 calcium binding protein A11)
- SBNO2 (strawberry notch homolog 2)
- SEMA7A (semaphorin 7A (JohnMiltonHagen blood group))
- SERPINB2 (serpin family B member 2)
- SGSH (N-sulfoglucosamine sulfohydrolase)
- SLC35F5 (solute carrier family 35 member F5)
- SLIT2 (slit guidance ligand 2)
- SSBP1 (single stranded DNA binding protein 1)
- STK24 (serine/threonine kinase 24)
- TMPRSS15 (transmembrane serine protease 15)
- TPD52L1 (TPD52 like 1)
- TRGV5 (T cell receptor gamma variable 5)
- TSKS (testis specific serine kinase substrate)
- ZBTB38 (zinc finger and BTB domain containing 38)
- ZER1 (zyg-11 related cell cycle regulator)
- ZMIZ2 (zinc finger MIZ-type containing 2)
- ZNF778 (zinc finger protein 778)

Decreased expression (100):
A1CF ADM AGPAT4 AHDC1 APOL6 ARG1 ART1 ATF3 BNIP3 BNIP3L BTG2 C11orf21 C1orf56 CCNE2 CCNT1 CCRL2 CD1D CD69 CHAC1 CX3CR1 DDIT4 DDX43 DHRS3 DNAJB2 DNAL4
EGLN1 ENO2 FANCE FBXL15 FCGR2B FOXD1 GDPD3 GIPC1 GPR19 GPRC5C H2AC11 HCAR3 HILPDA ICAM5 INCENP INSIG2 KDM3A KLF10 KRCC1 LINC00339 LSM14B LTB MID1IP1 MTG1 MYBL1
NCF1C NDRG1 NFE2 NSUN6 NTSR1 NUPR1 P2RY6 PANX1 PCF11 PCYOX1 PDE6H PIGA PLCD1 PLOD2 PMFBP1 PORCN PPFIA4 PYGB RAB33A RAB33B RGS13 RGS16 RGS2 SGPP1 SLA
SLC2A3 SLC2A5 SLC6A8 SPP1 SRD5A3 SRGAP2 ST8SIA4 STC2 TBC1D17 TBC1D19 TEDC2 TMEM158 TMEM45A TNF TRPV1 TSC22D3 TSPAN5 TUBA3C TXNIP UAP1L1 VGLL4 ZC3H4 ZNF10 ZNF292 ZNF395
